Organism: Homo sapiens
Source: Harmonizome dataset Carcinogenome Chemical Perturbation Carcinogenicity Signatures
Set type: small molecule perturbation
Association: gene-small molecule perturbation associations by differential expression of gene following small molecule perturbation
Measurement: gene expression by L1000 assay

Increased expression (53):
AGR2, PHGDH, AARS1, CCP110, MTHFD2, ABHD4, PSAT1, PYCR1, SNAP25, PCK2, RBKS, SLC3A2, WIF1, TGFBR2, YARS1, ASNS, EPRS1, SHMT2, GARS1, SLC1A4, XPOT, ATF4, MMP1, LOXL1, SLC1A5,
NSG2, SMC6, LOC122526780, HYOU1, GRIA2, SYNE2, OXCT1, EIF4EBP1, FKBP11, P3H3, NPY, ZMIZ1, AHCYL1, TARS1, MID1IP1, AKR7A2, CLEC11A, CARS1, P3H1, DHRS4, SLC7A11, CHAC1, MARS1, MBNL2, XPC,
SLC38A10, TXNDC15, ATP1A4

Decreased expression (91):
CCNB1, SLC35F2, TXNDC9, PRPF4, HMG20B, PCMT1, SGK1, CLTB, POLE3, SLC5A6, MSMO1, CLIC3, MYOM2, CYREN, SGCG, PSMB10, FKBP15, PDCL, UBAC1, ZNF721, CASQ1, TESPA1, CLIC2, TRDN, ZNF557,
PPP2R3C, TOR1B, SLC44A1, CAND2, TNNT3, POPDC2, GPRC5A, MAPKAPK3, SNX7, SPIN2B, HSD3B1, LYPD3, CCNE1, EGLN3, PAFAH1B2, CCN3, JHY, CKMT2, MYH1, SIGLEC15, CAPN5, LOC124907012, EPB41L5, SLCO5A1, ZNF548,
NGRN, P2RY14, LINS1, ANKRD6, MYOZ2, FUBP3, HRC, SMUG1, UCP2, ARL15, CCDC169-SOHLH2, ADAMDEC1, PTPRR, PSMC1, FAM131B, SH3GLB2, ATG5, SAMD9, GREB1L, KRT20, SYNGR2, BAD, AP4M1, HEBP2, HCCS,
CDH12, TRIM36, PSMD7, TMCC1, ZNF253, TMEM255A, PSMD5, CNNM4, YIPF1, TRAT1, SYTL2, XPA, GAN, EYA4, RRH, RBM12

Set: CRCGN017_MCF10A.WT.HP_24H:H12
tetracycline 11.27 um perturbation at 24 h in MCF10A.WT.HP (Carcinogenome)
